Organism: Homo sapiens
Source: Harmonizome dataset Carcinogenome Chemical Perturbation Carcinogenicity Signatures
Set type: small molecule perturbation
Association: gene-small molecule perturbation associations by differential expression of gene following small molecule perturbation
Measurement: gene expression by L1000 assay

Increased expression (109):
WIF1, SLC37A4, TRAPPC4, HBA1, CLDN9, CETN3, VIL1, RFX5, MPO, LPAR2, APH1B, DNASE1, WASF1, BFSP1, SLC6A11, RNF115, LIMD2, GAL3ST1, DUSP11, CNTFR, FUT1, LZTS3, GP2, ZBTB16, VPS45,
PCDHB13, CRYGC, GALNT14, NGB, CLCNKB, PTPRS, ZNF35, ARL4A, MKKS, KLHL12, SLC18A3, GSTT4, SLC13A2, ARMC7, SLC3A1, ELANE, PSMB4, SNRNP40, SFMBT1, HLX, HLA-DOA, ILF2, UXS1, GDF7, TCN2,
MRPL9, PCDHB3, SLC50A1, SHARPIN, PDZK1, OSGEP, HLA-DRB3, UBE4A, NPTN, ZNF589, LRPAP1, FGF6, BCAS2, PIK3C2A, TNFRSF1B, GSR, TMEM177, AZU1, CHIA, RARRES2, UCP1, TRAM2, MMP2, APOD, CSF3,
EIF1B, SSR3, RGL4, NSD1, ANP32A, AOC1, ALX4, MARK1, MTERF3, VPS33A, TUBA3E, SNCG, CHRDL1, FKBP9, CWF19L1, WDR3, CKS1B, PMS1, TM2D3, AGAP1, ZNF721, PRTN3, SEC61A2, ACTL7B, NFRKB,
DEGS1, KCNQ4, ROCK1, NUTF2, PCOLCE2, PITX3, CATSPERZ, CLUL1, SLC4A2

Decreased expression (99):
CREG1, RALGDS, KCNK1, HMG20B, PSMD10, MRPS2, NLRP4, CTNNAL1, KRT7, CLTB, PLSCR3, TNFSF10, ATG4A, SEC61B, HOXA5, MT2A, MGMT, FGFBP1, ST6GALNAC2, RFNG, LDLRAP1, HERPUD1, APBB3, RABEPK, MELK,
SNX7, CEMIP, DNAJA3, ZC2HC1A, MKS1, HGS, HOXA1, IER2, SECISBP2, GALNT15, PCTP, ZNF510, AVPI1, PECR, DENND1C, BACE2, ABHD17A, CD247, KIF20A, VCP, ITPR2, PARP16, MOSPD2, KRT6A, LOC102724023,
MYDGF, SPRR1B, GNB2, URM1, HOXA7, PAM16, PILRB, GALNT1, CANT1, PYGB, CTSV, PLCD1, NR1D1, PITX1, SYNGR2, FOXC1, KRT17, COX6A1, FKBP11, CYP27A1, PINK1, PLK2, IRF1, BIRC2, ETHE1,
PPM1A, BMAL1, KAT2A, SERPINB3, PWWP3A, GPR87, ADRB2, CLTA, AIMP1, FOXE1, PPP1R13L, PAPSS1, P4HB, LPGAT1, DUOX2, MORC4, NELFB, NANS, SLC9A1, ANXA8L1, DSG3, KLF5, TASP1, ZNF593

Gene set: CRCGN015_MCF10A_48H:P03
acedapsone 10.92 um perturbation at 48 h in MCF10A (Carcinogenome)
